Gene list: CPC008 PC3 24H-BRD-K06436323-10.0
Species: Homo sapiens
Database: Enrichr library LINCS L1000 Chem Pert
Set type: genes differentially expressed after treatment with a drug or compound
Resource: https://clue.io/

Up-regulated or higher (35):
HNRNPH2, MELK, NALF2, ACTL8, DNAH3, CNDP2, HLTF, HEMK1, CACNG4, ASB4, CDKN2D, ELK3, CAPN9, CAPZA2, LDB3, ARID4B, FN1, ASXL2, CREB1, CCHCR1, DPT, RSU1, GPR65, ADH5, IL16,
BBS4, ADRA1A, IDS, HEBP1, FBLN1, CACNG5, DNASE1L1, AKT1, DNAI2, CACNA1D

Down-regulated or lower (25):
AP1S1, BTF3P11, BUB1, CALCRL, CALM3, CANT1, CEBPD, CLIC4, CNOT4, CRY2, CYP2W1, DR1, EDA, FAH, FN1, HACD3, HADH, HPRT1, KLK13, MTCL1, NFKB2, RPS6KA1, TNFRSF21, UBE3C, ZNF10
